Gene set: BRD-A19500257_geldanamycin_HS578T_3_h_1.11_um
Species: Homo sapiens
Database: Harmonizome dataset LINCS L1000 CMAP Signatures of Differentially Expressed Genes for Small Molecules
Set type: small molecule perturbation
Association: gene-small molecule associations by differential expression of gene following small molecule perturbation
Measurement: gene expression by L1000 assay

Increased expression (91):
- 1060P11.3
- ACSL3 (acyl-CoA synthetase long chain family member 3)
- ADCY7 (adenylate cyclase 7)
- ASNS (asparagine synthetase (glutamine-hydrolyzing))
- ATF3 (activating transcription factor 3)
- BAG3 (BAG cochaperone 3)
- CADM1 (cell adhesion molecule 1)
- CAPN6 (calpain 6)
- CBS (cystathionine beta-synthase)
- CDK5R1 (cyclin dependent kinase 5 regulatory subunit 1)
- CHAC1 (ChaC glutathione specific gamma-glutamylcyclotransferase 1)
- COL2A1 (collagen type II alpha 1 chain)
- CRELD2 (CRELD disulfide isomerase 2)
- CXCL13 (C-X-C motif chemokine ligand 13)
- DDIT3 (DNA damage inducible transcript 3)
- DDIT4 (DNA damage inducible transcript 4)
- DDX17 (DEAD-box helicase 17)
- DDX3Y (DEAD-box helicase 3 Y-linked)
- DIO2 (iodothyronine deiodinase 2)
- DMAC2L (distal membrane arm assembly component 2 like)
- DNAJA1 (DnaJ heat shock protein family (Hsp40) member A1)
- DNAJB1 (DnaJ heat shock protein family (Hsp40) member B1)
- DNAJB2 (DnaJ heat shock protein family (Hsp40) member B2)
- DNAJB4 (DnaJ heat shock protein family (Hsp40) member B4)
- DNAJB9 (DnaJ heat shock protein family (Hsp40) member B9)
- EIF2AK3 (eukaryotic translation initiation factor 2 alpha kinase 3)
- ENC1 (ectodermal-neural cortex 1)
- FEZ2 (fasciculation and elongation protein zeta 2)
- FGG (fibrinogen gamma chain)
- FOXF2 (forkhead box F2)
- GAD1 (glutamate decarboxylase 1)
- H2BC8 (H2B clustered histone 8)
- HERPUD1 (homocysteine inducible ER protein with ubiquitin like domain 1)
- HLA-DQA1 (major histocompatibility complex, class II, DQ alpha 1)
- HLA-DQB1 (major histocompatibility complex, class II, DQ beta 1)
- HMOX1 (heme oxygenase 1)
- HOMER2 (homer scaffold protein 2)
- HSP90AB1 (heat shock protein 90 alpha family class B member 1)
- HSP90B1 (heat shock protein 90 beta family member 1)
- HSPA13 (heat shock protein family A (Hsp70) member 13)
- HSPA1A (heat shock protein family A (Hsp70) member 1A)
- HSPA5 (heat shock protein family A (Hsp70) member 5)
- HSPA6 (heat shock protein family A (Hsp70) member 6)
- HSPA8 (heat shock protein family A (Hsp70) member 8)
- HSPD1 (heat shock protein family D (Hsp60) member 1)
- HSPH1 (heat shock protein family H (Hsp110) member 1)
- HYOU1 (hypoxia up-regulated 1)
- IER5 (immediate early response 5)
- IGKV1-5 (immunoglobulin kappa variable 1-5)
- IGKV4-1 (immunoglobulin kappa variable 4-1)
- IGLJ3 (immunoglobulin lambda joining 3)
- INHBE (inhibin subunit beta E)
- ITPR1 (inositol 1,4,5-trisphosphate receptor type 1)
- JCHAIN (joining chain of multimeric IgA and IgM)
- KDM5D (lysine demethylase 5D)
- KIZ (kizuna centrosomal protein)
- KMO (kynurenine 3-monooxygenase)
- MANF (mesencephalic astrocyte derived neurotrophic factor)
- MICAL2 (microtubule associated monooxygenase, calponin and LIM domain containing 2)
- MSX1 (msh homeobox 1)
- NEAT1 (nuclear paraspeckle assembly transcript 1)
- NEFL (neurofilament light chain)
- NR3C1 (nuclear receptor subfamily 3 group C member 1)
- NUPR1 (nuclear protein 1, transcriptional regulator)
- PDIA6 (protein disulfide isomerase family A member 6)
- PDZD2 (PDZ domain containing 2)
- PEX11A (peroxisomal biogenesis factor 11 alpha)
- PLBD1 (phospholipase B domain containing 1)
- PLK2 (polo like kinase 2)
- PMAIP1 (phorbol-12-myristate-13-acetate-induced protein 1)
- PPP1R15A (protein phosphatase 1 regulatory subunit 15A)
- PPP1R3C (protein phosphatase 1 regulatory subunit 3C)
- PSPH (phosphoserine phosphatase)
- RAD9A (RAD9 checkpoint clamp component A)
- RGS2 (regulator of G protein signaling 2)
- RGS4 (regulator of G protein signaling 4)
- RHOB (ras homolog family member B)
- SFTPA2 (surfactant protein A2)
- SIK1 (salt inducible kinase 1)
- SLC6A14 (solute carrier family 6 member 14)
- SLC7A1 (solute carrier family 7 member 1)
- SLC7A11 (solute carrier family 7 member 11)
- SPR (sepiapterin reductase)
- TNFRSF10B (TNF receptor superfamily member 10b)
- TRIB3 (tribbles pseudokinase 3)
- TSPAN13 (tetraspanin 13)
- USP6NL (USP6 N-terminal like)
- WARS1 (tryptophanyl-tRNA synthetase 1)
- WASF3 (WASP family member 3)
- WIF1 (Wnt inhibitory factor 1)
- XBP1 (X-box binding protein 1)

Decreased expression (77):
- ADM (adrenomedullin)
- ALDH1A2 (aldehyde dehydrogenase 1 family member A2)
- AREG (amphiregulin)
- ASPH (aspartate beta-hydroxylase)
- BHLHE41 (basic helix-loop-helix family member e41)
- BMP2 (bone morphogenetic protein 2)
- BST2 (bone marrow stromal cell antigen 2)
- CA2 (carbonic anhydrase 2)
- CAV1 (caveolin 1)
- CD200 (CD200 molecule)
- CD24 (CD24 molecule)
- CHI3L1 (chitinase 3 like 1)
- COQ8A (coenzyme Q8A)
- CPA3 (carboxypeptidase A3)
- CTSG (cathepsin G)
- CXCL6 (C-X-C motif chemokine ligand 6)
- CXCL8 (C-X-C motif chemokine ligand 8)
- DEPP1 (DEPP autophagy regulator 1)
- DPYSL3 (dihydropyrimidinase like 3)
- EMP1 (epithelial membrane protein 1)
- ESRP1 (epithelial splicing regulatory protein 1)
- FABP4 (fatty acid binding protein 4)
- FABP5 (fatty acid binding protein 5)
- FST (follistatin)
- FZD7 (frizzled class receptor 7)
- GAL (galanin and GMAP prepropeptide)
- GOLT1B (golgi transport 1B)
- GUCY1A1 (guanylate cyclase 1 soluble subunit alpha 1)
- HES1 (hes family bHLH transcription factor 1)
- HMG20B (high mobility group 20B)
- HOXA5 (homeobox A5)
- HSD11B1 (hydroxysteroid 11-beta dehydrogenase 1)
- ID4 (inhibitor of DNA binding 4)
- IER3 (immediate early response 3)
- IGFBP2 (insulin like growth factor binding protein 2)
- KLK10 (kallikrein related peptidase 10)
- KRT18 (keratin 18)
- KRT6B (keratin 6B)
- LMCD1 (LIM and cysteine rich domains 1)
- MAFF (MAF bZIP transcription factor F)
- MAP7 (microtubule associated protein 7)
- NFKBIA (NFKB inhibitor alpha)
- NID1 (nidogen 1)
- NTS (neurotensin)
- PECAM1 (platelet and endothelial cell adhesion molecule 1)
- PERP (p53 apoptosis effector related to PMP22)
- PHLDA2 (pleckstrin homology like domain family A member 2)
- PI3 (peptidase inhibitor 3)
- PIP (prolactin induced protein)
- PLAGL1 (PLAG1 like zinc finger 1)
- PLPP2 (phospholipid phosphatase 2)
- PRDX2 (peroxiredoxin 2)
- PUF60 (poly(U) binding splicing factor 60)
- RNASE1 (ribonuclease A family member 1, pancreatic)
- S100A7 (S100 calcium binding protein A7)
- S100A8 (S100 calcium binding protein A8)
- SCGB1D2 (secretoglobin family 1D member 2)
- SCGB2A2 (secretoglobin family 2A member 2)
- SERPINB2 (serpin family B member 2)
- SOX11 (SRY-box transcription factor 11)
- SPON1 (spondin 1)
- SPP1 (secreted phosphoprotein 1)
- STAR (steroidogenic acute regulatory protein)
- SYNM (synemin)
- TACSTD2 (tumor associated calcium signal transducer 2)
- TFF1 (trefoil factor 1)
- TIPARP (TCDD inducible poly(ADP-ribose) polymerase)
- TM4SF1 (transmembrane 4 L six family member 1)
- TMSB15A (thymosin beta 15A)
- TNC (tenascin C)
- TNIK (TRAF2 and NCK interacting kinase)
- TPSAB1 (tryptase alpha/beta 1)
- TPSB2 (tryptase beta 2)
- TSPAN4 (tetraspanin 4)
- UGT2B28 (UDP glucuronosyltransferase family 2 member B28)
- VCAM1 (vascular cell adhesion molecule 1)
- VCAN (versican)
